Gene list: CPC006 PC3 6H-mw-a1-12-10.0
Species: Homo sapiens
Database: Enrichr library LINCS L1000 Chem Pert
Set type: genes differentially expressed after treatment with a drug or compound
Resource: https://clue.io/

Up-regulated or higher (80):
ZNF586 CCL17 FNBP1 APOE APPBP2 DNPH1 SMNDC1 ALDH3A1 CD81 CNGB3 AP2S1 HADHA EPS8L1 DPY19L2P2 ARL6IP1 DSG2 DICER1 ARL8B DGCR11 IGHM LRPAP1 CLN3 CACNA1I PTK2B IGFBP1
UBE2C DPYSL3 CCDC59 BSPRY NREP CCDC25 CLEC16A EML4 ALDOB EP300 KNOP1 AURKA TBC1D9B POLD4 KANSL1L BNC2 TMEM97 PHGDH ALDH1A3 HSPH1 RITA1 ITGB3 CHD8 HSP90B1 NOX4
POLG2 GTF2E2 PMPCA UBE3B ASIC2 CCR9 INVS COL16A1 ARMC1 ESR1 ALDOA CDH10 COL10A1 ABHD2 HOMER2 RNF34 CD44 JMJD7 PKLR SOX11 AQP1 AKAP9 AKAP8L FN1 HNF4G
MELK C1QA COPZ2 CLEC1B FOXC2

Down-regulated or lower (33):
- ZYX (zyxin)
- CPNE6 (copine 6)
- ARTN (artemin)
- SEC61A2 (SEC61 translocon subunit alpha 2)
- ITFG2 (integrin alpha FG-GAP repeat containing 2)
- ASMT (acetylserotonin O-methyltransferase)
- NR1H2 (nuclear receptor subfamily 1 group H member 2)
- ERVMER34-1 (endogenous retrovirus group MER34 member 1, envelope)
- ADCY9 (adenylate cyclase 9)
- UFM1 (ubiquitin fold modifier 1)
- RRN3 (RNA polymerase I transcription factor RRN3)
- C2CD2 (C2 calcium dependent domain containing 2)
- ZSCAN16 (zinc finger and SCAN domain containing 16)
- CMKLR1 (chemerin chemokine-like receptor 1)
- ZNF821 (zinc finger protein 821)
- KARS1 (lysyl-tRNA synthetase 1)
- CTNNA1 (catenin alpha 1)
- AKR1C1 (aldo-keto reductase family 1 member C1)
- CDC42 (cell division cycle 42)
- HUNK (hormonally up-regulated Neu-associated kinase)
- SNTB2 (syntrophin beta 2)
- HUS1 (HUS1 checkpoint clamp component)
- ABCB6 (ATP binding cassette subfamily B member 6 (LAN blood group))
- ZSCAN12 (zinc finger and SCAN domain containing 12)
- NPRL3 (NPR3 like, GATOR1 complex subunit)
- ALDH7A1 (aldehyde dehydrogenase 7 family member A1)
- ABHD17A (abhydrolase domain containing 17A, depalmitoylase)
- EPHA3 (EPH receptor A3)
- PGRMC1 (progesterone receptor membrane component 1)
- AURKA (aurora kinase A)
- NR0B1 (nuclear receptor subfamily 0 group B member 1)
- TSPAN3 (tetraspanin 3)
- ZZEF1 (zinc finger ZZ-type and EF-hand domain containing 1)
